# CPC005 A375 6H-dihomo-gamma-linolenic acid-10.0

Organism: Homo sapiens
Source: Enrichr library LINCS L1000 Chem Pert
Set type: genes differentially expressed after treatment with a drug or compound
Resource: https://clue.io/

Up-regulated or higher (32):
KLK10, ARHGAP35, DOCK9, CDC45, PRPF18, ACTL7A, PTGES, ANO1, GPER1, ACSF2, ATXN7L1, CNMD, COCH, KDM6A, ATF7IP, NOS3, CD8A, AGRN, AQP1, IFRD1, MEAK7, CGRRF1, GNA11, RAB11B, CYLD,
CRB1, CEP76, CEP97, DENND5B, NCKAP1, CD86, ATP6V0A1

Down-regulated or lower (32):
TCF4, TMPRSS15, AURKA, ANXA2P1, BCL2A1, DMAC2, ADAR, BCAR3, ADSS2, CBX8, MAST2, BNIP3, CREBBP, GFAP, CCL18, GNAT1, ANGPTL2, DLEC1, DRD1, CYP2C9, GH1, PIN1P1, AFF1, CEP135, MAMLD1,
EIF1, IGFBP1, NR4A3, MTNAP1, ADCY9, ADAM17, CLCN3
